LJP009 MCF7 24H-D-4476-10
Homo sapiens, Enrichr library LINCS L1000 Chem Pert

Set type: genes differentially expressed after treatment with a drug or compound
Resource: https://clue.io/

Up-regulated or higher (66):
AKAP12, APOC1, APOE, AQP3, ARL4C, AUTS2, AZGP1, CARMIL1, CD1E, CHL1, COBLL1, CX3CL1, DCN, DEPP1, DIPK1A, DOK5, DRC9, EMP1, GAS1, GLUL, H2BC8, HLA-DQA1, HLA-DQB1, HMGB2, HMOX1,
HOXC6, IGFBP5, IGL, KRT14, KRT15, KRT5, MAFF, MAL, MAOA, MME, MOXD1, MT1E, MUC4, NFIB, NRN1, OSR2, PIP, PTGES, RARRES1, RRP12, SCGB1D2, SCGB2A1, SCGB2A2, SCNN1A, SERPINA3,
SERPINA5, SERPINF1, SFRP1, SGK1, SOCS2, SOX9, STXBP2, TCF7L2, TFPI2, TMEM47, TRIM2, VWA5A, WFDC2, WNT5A, WSB1, ZBTB18

Down-regulated or lower (25):
- BASP1 (brain abundant membrane attached signal protein 1)
- BCAT1 (branched chain amino acid transaminase 1)
- BZW2 (basic leucine zipper and W2 domains 2)
- CCDC85B (coiled-coil domain containing 85B)
- CD24 (CD24 molecule)
- CLIC3 (CLIC family member 3)
- CPA3 (carboxypeptidase A3)
- CREB1 (cAMP responsive element binding protein 1)
- GAL (galanin and GMAP prepropeptide)
- HLA-DQA1 (major histocompatibility complex, class II, DQ alpha 1)
- ID2 (inhibitor of DNA binding 2)
- IGFBP4 (insulin like growth factor binding protein 4)
- KCNJ15 (potassium inwardly rectifying channel subfamily J member 15)
- NUDT9 (nudix hydrolase 9)
- PDLIM1 (PDZ and LIM domain 1)
- PLAC8 (placenta associated 8)
- PLOD2 (procollagen-lysine,2-oxoglutarate 5-dioxygenase 2)
- PRKCD (protein kinase C delta)
- PRR7 (proline rich 7, synaptic)
- RNF128 (ring finger protein 128)
- S100A6 (S100 calcium binding protein A6)
- STAB1 (stabilin 1)
- TARP (TCR gamma alternate reading frame protein)
- TNS3 (tensin 3)
- ZFP36L2 (ZFP36 like 2 zinc finger CCCH-type)
